LJP005 A375 24H-PD-0325901-0.12
Homo sapiens, Enrichr library LINCS L1000 Chem Pert

Set type: genes differentially expressed after treatment with a drug or compound
Resource: https://clue.io/

Up-regulated or higher (176):
BTG2, TPD52L1, DGLUCY, GLUL, OLFM4, ATF3, MTSS1, TGFBR3, AHNAK, TMEM47, IGFBP6, BBS1, MXI1, MAGED2, PPIC, GBP2, ITM2A, PNRC1, ACKR3, GSN, KIZ, CD74, LAMB2, ID2, FAM8A1,
PLAAT4, ACTG2, OSR2, FEZ1, VWA5A, JUN, RETREG1, DDX60, MYLK, SERPINB6, RBP1, SCRG1, CD14, SULF1, TOX, C1RL, PDGFD, DDR1, FOLR1, TYROBP, AHNAK2, MINDY1, WFDC2, BTBD3, SOD2,
HBP1, TMOD1, RAB9A, VCAN, PBXIP1, H1-2, MATN2, GPM6B, ANXA4, GALNT2, HPGDS, DEPTOR, TSPAN31, TPSAB1, YPEL5, PTN, HLA-B, FKBP1B, GAS1, SULT1A2, SLC6A8, TSC22D3, STON1, OBSL1, NDRG2,
MDFIC, ST6GALNAC2, CFB, PIR, MUC1, BCL6, SELENOP, TPM2, PGGHG, PLPP1, ATP1A2, ABHD4, FOXO4, TPSB2, NFIL3, H2BC5, FCGBP, PIK3R1, IFITM1, HPGD, GJA1, NUPR1, FAM117A, WNT5A, HLA-DRA,
MAGED1, FBLN1, MXRA5, CLCA4, SERPINF1, WFDC1, CAPN1, TXNIP, DNAJB2, PROM1, S100A8, EYA2, MVP, LTBP3, HLA-DRB1, ORAI3, ZKSCAN1, CRYAB, HLA-E, SPG11, SPATA20, GSTA4, IGFBP5, FXYD3, SCGB1D2,
SULT1A1, CD200, EFNA1, P2RX4, C3, ATP2B4, ADAMTS1, BST2, EHF, SPON2, CBLB, ADM, SOX4, ABLIM1, C1R, SOX2, CITED2, RNASET2, SCGB2A1, ADA, CKB, SDHC, PYCARD, SERPINB3, LMOD1,
H2AC6, TRAPPC6A, METRN, CDKN1C, COL1A2, TRIM2, NPEPL1, NEAT1, CCN3, MEF2C, PDLIM1, GNA15, QPRT, NMRK1, MECOM, GPRC5B, CELF2, EFEMP1, KLHL24, CTSH, TTC39A, TNFSF10, GULP1, CRABP2, SELENBP1,
MAF

Down-regulated or lower (149):
- ITGB5 (integrin subunit beta 5)
- SNRPG (small nuclear ribonucleoprotein polypeptide G)
- SPC25 (SPC25 component of NDC80 kinetochore complex)
- CDC25A (cell division cycle 25A)
- IRS2 (insulin receptor substrate 2)
- CSGALNACT1 (chondroitin sulfate N-acetylgalactosaminyltransferase 1)
- PFKP (phosphofructokinase, platelet)
- UBE2C (ubiquitin conjugating enzyme E2 C)
- CST1 (cystatin SN)
- KRT81 (keratin 81)
- BOP1 (BOP1 ribosomal biogenesis factor)
- DCBLD2 (discoidin, CUB and LCCL domain containing 2)
- SPRY4 (sprouty RTK signaling antagonist 4)
- HSPA6 (heat shock protein family A (Hsp70) member 6)
- ANP32E (acidic nuclear phosphoprotein 32 family member E)
- AGTR1 (angiotensin II receptor type 1)
- PHLDA1 (pleckstrin homology like domain family A member 1)
- SYNCRIP (synaptotagmin binding cytoplasmic RNA interacting protein)
- DUSP6 (dual specificity phosphatase 6)
- CCNF (cyclin F)
- RGS4 (regulator of G protein signaling 4)
- EXO1 (exonuclease 1)
- GINS2 (GINS complex subunit 2)
- NET1 (neuroepithelial cell transforming 1)
- FOXM1 (forkhead box M1)
- TDO2 (tryptophan 2,3-dioxygenase)
- SLC20A1 (solute carrier family 20 member 1)
- SLC43A3 (solute carrier family 43 member 3)
- SRSF7 (serine and arginine rich splicing factor 7)
- EIF5A (eukaryotic translation initiation factor 5A)
- LIF (LIF interleukin 6 family cytokine)
- CXCL1 (C-X-C motif chemokine ligand 1)
- SRM (spermidine synthase)
- TCL1A (TCL1 family AKT coactivator A)
- SPRY2 (sprouty RTK signaling antagonist 2)
- PMAIP1 (phorbol-12-myristate-13-acetate-induced protein 1)
- DTL (denticleless E3 ubiquitin protein ligase adapter)
- FEN1 (flap structure-specific endonuclease 1)
- MYBL1 (MYB proto-oncogene like 1)
- KIF18B (kinesin family member 18B)
- MKI67 (marker of proliferation Ki-67)
- CD24 (CD24 molecule)
- ACOT7 (acyl-CoA thioesterase 7)
- CKS2 (CDC28 protein kinase regulatory subunit 2)
- ANXA1 (annexin A1)
- IGFBP3 (insulin like growth factor binding protein 3)
- ATAD2 (ATPase family AAA domain containing 2)
- HSPA1A (heat shock protein family A (Hsp70) member 1A)
- HSPA8 (heat shock protein family A (Hsp70) member 8)
- WDR43 (WD repeat domain 43)
- DKK1 (dickkopf Wnt signaling pathway inhibitor 1)
- GPRC5A (G protein-coupled receptor class C group 5 member A)
- TNFRSF12A (TNF receptor superfamily member 12A)
- MCM4 (minichromosome maintenance complex component 4)
- CBFB (core-binding factor subunit beta)
- AURKA (aurora kinase A)
- MCM10 (minichromosome maintenance 10 replication initiation factor)
- CCNA2 (cyclin A2)
- BIRC5 (baculoviral IAP repeat containing 5)
- GTPBP4 (GTP binding protein 4)
- ODC1 (ornithine decarboxylase 1)
- EEF1E1 (eukaryotic translation elongation factor 1 epsilon 1)
- CDC25B (cell division cycle 25B)
- ETV4 (ETS variant transcription factor 4)
- EIF4EBP1 (eukaryotic translation initiation factor 4E binding protein 1)
- ENC1 (ectodermal-neural cortex 1)
- BAG3 (BAG cochaperone 3)
- AURKB (aurora kinase B)
- AGO2 (argonaute RISC catalytic component 2)
- SLC25A32 (solute carrier family 25 member 32)
- DUSP5 (dual specificity phosphatase 5)
- NEIL3 (nei like DNA glycosylase 3)
- TGFBR2 (transforming growth factor beta receptor 2)
- NOP16 (NOP16 nucleolar protein)
- MYBL2 (MYB proto-oncogene like 2)
- PPAT (phosphoribosyl pyrophosphate amidotransferase)
- TFAM (transcription factor A, mitochondrial)
- HSPH1 (heat shock protein family H (Hsp110) member 1)
- UBE2S (ubiquitin conjugating enzyme E2 S)
- PNP (purine nucleoside phosphorylase)
- INHBA (inhibin subunit beta A)
- CKS1B (CDC28 protein kinase regulatory subunit 1B)
- ETV5 (ETS variant transcription factor 5)
- HMGA1 (high mobility group AT-hook 1)
- MTHFD2 (methylenetetrahydrofolate dehydrogenase (NADP+ dependent) 2, methenyltetrahydrofolate cyclohydrolase)
- BRCA1 (BRCA1 DNA repair associated)
- TLR4 (toll like receptor 4)
- UPP1 (uridine phosphorylase 1)
- CENPA (centromere protein A)
- IER3 (immediate early response 3)
- SHCBP1 (SHC binding and spindle associated 1)
- NOLC1 (nucleolar and coiled-body phosphoprotein 1)
- KIF14 (kinesin family member 14)
- BASP1 (brain abundant membrane attached signal protein 1)
- NRGN (neurogranin)
- CEP55 (centrosomal protein 55)
- HMGB2 (high mobility group box 2)
- ANXA3 (annexin A3)
- CDC6 (cell division cycle 6)
- EIF4E (eukaryotic translation initiation factor 4E)
- GTSE1 (G2 and S-phase expressed 1)
- HNRNPAB (heterogeneous nuclear ribonucleoprotein A/B)
- PDLIM5 (PDZ and LIM domain 5)
- CDC45 (cell division cycle 45)
- TRIP13 (thyroid hormone receptor interactor 13)
- IGF2BP3 (insulin like growth factor 2 mRNA binding protein 3)
- KRT18 (keratin 18)
- NT5E (5'-nucleotidase ecto)
- G3BP1 (G3BP stress granule assembly factor 1)
- TSPAN8 (tetraspanin 8)
- DUSP4 (dual specificity phosphatase 4)
- SPTAN1 (spectrin alpha, non-erythrocytic 1)
- TM4SF1 (transmembrane 4 L six family member 1)
- TACC3 (transforming acidic coiled-coil containing protein 3)
- NFATC3 (nuclear factor of activated T cells 3)
- FOSL1 (FOS like 1, AP-1 transcription factor subunit)
- CEMIP2 (cell migration inducing hyaluronidase 2)
- HSP90AA1 (heat shock protein 90 alpha family class A member 1)
- SEH1L (SEH1 like nucleoporin)
- ZWINT (ZW10 interacting kinetochore protein)
- IGHM (immunoglobulin heavy constant mu)
- ACTN1 (actinin alpha 1)
- STX1A (syntaxin 1A)
- CDK1 (cyclin dependent kinase 1)
- IFRD2 (interferon related developmental regulator 2)
- LMNB2 (lamin B2)
- RRM2 (ribonucleotide reductase regulatory subunit M2)
- MMP1 (matrix metallopeptidase 1)
- ETV1 (ETS variant transcription factor 1)
- CHORDC1 (cysteine and histidine rich domain containing 1)
- TFDP1 (transcription factor Dp-1)
- TPX2 (TPX2 microtubule nucleation factor)
- HMGA2 (high mobility group AT-hook 2)
- MLLT11 (MLLT11 transcription factor 7 cofactor)
- MELK (maternal embryonic leucine zipper kinase)
- NCAPG (non-SMC condensin I complex subunit G)
- TMPO (thymopoietin)
- PBK (PDZ binding kinase)
- HJURP (Holliday junction recognition protein)
- PHLDA2 (pleckstrin homology like domain family A member 2)
- EBNA1BP2 (EBNA1 binding protein 2)
- CYCS (cytochrome c, somatic)
- MAD2L1 (mitotic arrest deficient 2 like 1)
- GAL (galanin and GMAP prepropeptide)
- EPHA2 (EPH receptor A2)
- FABP5 (fatty acid binding protein 5)
- PARP2 (poly(ADP-ribose) polymerase 2)
- RAD51 (RAD51 recombinase)
- DNA2 (DNA replication helicase/nuclease 2)
